# IU1

Organism: Homo sapiens
Source: Harmonizome dataset LINCS L1000 CMAP Chemical Perturbation Consensus Signatures
Set type: small molecule perturbation
Association: gene-small molecule associations by differential expression of gene following small molecule perturbation
Measurement: gene expression by L1000 assay

Increased expression (2):
SNAP25, WASHC4

Decreased expression (3):
- STAT3 (signal transducer and activator of transcription 3)
- IKZF1 (IKAROS family zinc finger 1)
- SIRT3 (sirtuin 3)
